Organism: Homo sapiens
Source: Harmonizome dataset NIBR DRUG-seq U2OS MoA Box Gene Expression Profiles
Set type: drug perturbation
Association: gene-drug perturbation associations by differential expression of gene following drug perturbation
Measurement: gene expression by RNA-seq

Increased expression (53):
RPS29, FAU, RPL39, UBA52, RPL41, RPS21, ATP5F1E, RPLP2, TMEM109, RPL32, PSMB3, POLR2L, RPL37, RPS23, RPS27A, RPS19, GSTP1, COX7A2, MRPL52, UQCRQ, RPL35, MRPL13, RPS12, IER3IP1, RPS10,
ATP5MG, ATOX1, TMSB10, UQCR10, RPL19, LRCH2, ROMO1, RPL31, PSMB7, UQCR11, TMEM9, RPL38, BLVRB, LSM2, PRDX5, S100A10, NDUFB8, RPL35A, PSMB1, RPL36, RPS3, RPS27, ECH1, RPS16, HINT1,
CISD3, RPL34, PSMB6

Decreased expression (34):
NFKBIA RXYLT1 TARDBP LRRC37B RPL11 MYL6 RPS14 PPDPF HRNR SF3B6 RBPJ ZNF740 DAND5 ZSCAN29 CMTM3 KRT81 PKM ALDH9A1 BRF2 SPG21 CDC20 DCAF7 PPM1G CERS6 GFM2
WTAP SYNGAP1 KPNB1 ARID1A CALB2 RNF11 ADI1 DNAJC11 TOR1B

Gene list: BA-44-SG89_0.1uM
Dose=0.1uM, {4-[4-(6-Isopropoxypyridin-3-yl)-5-(4-trifluoromethoxyphenyl)-oxazol-2-ylmethoxy]-2-methylphenoxy}acetic Acid targeting PPARA, PPARD (Novartis, 11678481)
Link: https://pubchem.ncbi.nlm.nih.gov/compound/11678481
